Organism: Homo sapiens
Source: Harmonizome dataset LINCS L1000 CMAP CRISPR Knockout Consensus Signatures
Set type: gene perturbation
Association: gene-gene associations by differential expression of gene A following perturbation of gene B
Measurement: gene expression by L1000 assay

Increased expression (249):
JCHAIN, CD320, CAV1, CD40, IGFBP4, ADIRF, CDC42BPB, CXCL9, NTS, CDCA4, CCL19, CXCL13, TFF3, FBLN1, COL6A2, LSM5, PIR, AKR1B10, SULT1C2, RBM47, PLVAP, ENPP2, SPON2, BIRC3, DUSP5,
TMEM106C, ZBTB18, ACKR1, MCOLN1, TYMP, SLC7A8, TBC1D9, SLAMF7, DEGS1, RAB38, TNC, PTGS2, PPARG, CXCL14, VWF, REG1A, TSPAN7, SEPTIN10, CFD, HPGD, PDE2A, LPCAT1, PDLIM4, TPSAB1, BCAT2,
CXCL11, PACSIN2, JAG2, C1QB, AIM2, TRIB2, LGALS4, ELN, CAV2, DNASE1L3, PRKDC, ZNF532, DHCR24, OLFM1, CCNF, FKBP9, MET, PLA1A, OLFM4, AKR7A2, CYP1B1, ABCC4, NAT1, CCL8, TNS1,
PCGF2, NCAPG, APOBEC3G, GNG12, CLEC10A, ANPEP, SOCS1, SMS, ACADVL, NOTCH3, GAS6, CHN1, GNG11, SERPINE2, VCAM1, CD209, C1QA, LTBP2, FIS1, TSPAN4, AKR7A3, HLA-DPA1, NETO2, MDFIC, STEAP1,
TNFRSF14, GTSE1, ENO2, SRD5A1, REG1B, G0S2, FABP4, REG3A, KIAA0232, CD8A, COMP, JMJD6, TMEM164, ITGA7, IGFBP6, MARCHF8, CHRDL1, KIF18B, RACGAP1, SEMA3F, MCAM, SUPT16H, RASIP1, CCL5, ATP6V1D,
PSPH, MMP3, ITPR3, BANK1, GPX2, RARRES2, CDC25B, MAD2L1, SYBU, REX1BD, TRIB3, PRR5, TFF1, KIAA0930, IL7R, CYP27B1, EIF1AY, SPC25, CDC42EP4, SERPINB9, MAT2A, CCL4, FOXM1, CTNNAL1, EHD2,
MMP1, IL7, CCN3, SLC25A1, CA12, GNAI1, SOAT1, FXYD2, SLURP1, PNPLA6, PRPF3, CCL13, CTBP2, SETBP1, NMU, NKG7, ZZEF1, C1R, RAD51AP1, PTGER3, KIF23, PCK1, KLHDC2, FANCG, GALNT10,
COL14A1, CPT1A, NCAPD3, DBF4, P3H2, INSIG1, ECT2, DNMT1, NBL1, GSDMD, SPINT2, EPHB2, IGFBP5, MYBL1, CLEC3B, PMEL, IL11RA, MAOA, THBD, CPB1, XCL1, NEO1, UPP1, SLC26A3, WDR13,
TST, MICU2, NR5A2, PLCB3, AOC3, PJA1, MALL, TOP2A, C2CD5, GZMA, SLC3A1, PSIP1, ZMIZ1, KIF11, VKORC1, LUC7L3, EPHX2, C1QTNF1, SUPV3L1, IL18RAP, CENPM, ACOT7, POLA1, ARL4A, ESPL1,
STK17A, NSMCE4A, HSD11B1, ARHGEF10, POLR3G, C1orf115, GRAMD4, COL4A2, TMX1, FCER1G, FAM13A, TM4SF4, ZNF217, NSD2, CIDEA, CRIP2, CISH, RAB20, GPD1L, DLGAP5, RPA1, BMI1, CYP51A1, RALB

Decreased expression (250):
GNAS, MAP7, PROM1, PEG3, TACSTD2, DKK1, LTF, FOLR1, SCGB2A1, GABRP, TNNC1, VCAN, S100A8, SLC2A10, CEMIP, KRT23, S100P, DLK1, CLDN10, MSLN, RFTN1, BMP4, MPO, CD14, SGK1,
NFATC3, OXA1L, WIF1, CCNG1, ACTA2, CLDN7, SLPI, IFITM3, PADI2, GAPDH, TNFAIP3, DLST, MNAT1, PLCB1, ENC1, RGCC, LRRN3, EMX2, FOXC1, KRT19, SH3BGR, S100A7, BAX, RGS4, NEBL,
SERPINA1, CNTN1, GPR37, SLC2A5, COX4I1, HACD1, COX5A, CXADR, ECM1, TAGLN2, PAM, ARL6IP5, DACH1, INHBA, SLC15A2, PPM1H, FABP7, CNR1, ARHGEF6, FILIP1L, SSBP2, TNNT1, TMEM47, GFAP, TRPS1,
S100A10, PELI1, KLF9, LZTS3, AQP4, SPINK2, GASK1B, RHOBTB3, VTCN1, GLIPR1, CD302, RBMS1, CSRP3, ANGPT1, PABPC4, B2M, DKK3, ATP5F1C, BAALC, HOPX, BMP7, AP1S1, HEY1, CXCL8, PDP1,
ABAT, AKIRIN1, MEIS1, SCD5, SPARC, CCNA1, ZMAT3, FN1, MT1F, NPR3, PERP, MKNK2, PHYH, C1orf56, MBD2, HLA-A, MUC16, MLF1, TCIM, ZNF91, EIF3H, AUTS2, ABLIM1, MAP1LC3B, WIPI1,
BCAS1, MICAL2, TENT5A, PLEKHB1, ATF3, FNDC3B, ACTA1, NPM1, ENTPD3, EXPH5, CD59, SCAMP1, TLR4, ELF5, HCRTR1, DOK5, CD55, MAP9, IL17RA, RPL14, BBOX1, LMO2, ATP5F1E, IFITM1, GPM6A,
CALB1, IGF2BP3, EN1, THBS2, KRT5, ATP5MG, SLN, CLDN3, MFAP3L, ISG15, ZIC1, RIPK2, SLC6A14, ART3, HMOX1, ANXA1, TJP2, EFNA1, IKBKE, ZDHHC11, MOXD1, SERPINA5, SERPINA6, IFIT1, FOXG1,
DTNA, ESRP1, PRG2, MAL, EPCAM, PDZD2, PNMA2, NR1D2, MBOAT7, COX7A2L, CCL14, PDGFRA, IRF6, PHACTR2, SERPINA3, CFAP20, PLAUR, PRMT1, FLRT3, TMEM260, PLPPR4, ZNF83, KLHL41, FEZ1, U2AF1,
FZD3, RASSF2, SCRG1, PPP1R15A, PPP1R9A, WNT2, YBX1, GNG5, PLLP, LRRC17, GAP43, DNAJC7, WASHC4, COX6B1, ZBTB10, EGFL6, CDS1, ERP44, SEPTIN9, NRCAM, ADAM10, CAPN3, SPRR3, SMARCA1, ZNF512B,
NME5, MYH10, INAVA, ACTN2, SERPINB8, COBL, ACYP2, SNHG32, TSPAN1, TEX10, HSPD1, TREM1, THBS1, CDH3, F5, TARBP1, FKBP10, ALDH5A1, PTPRD, SOSTDC1, OLR1, ZNF264, SRPX2, GDI2, CHRNA1

Gene set: MRC2
mannose receptor, C type 2. This gene encodes a member of the mannose receptor family of proteins that contain a fibronectin type II domain and multiple C-type lectin-like domains. The encoded protein plays a role in extracellular matrix remodeling by mediating the internalization and lysosomal degradation of collagen ligands. Expression of this gene may play a role in the tumorigenesis and metastasis of several malignancies including breast cancer, gliomas and metastatic bone disease. [provided by RefSeq, Feb 2012] (NCBI Entrez Gene Database, 9902)
Link: https://ncbi.nlm.nih.gov/gene/9902
